# Differentially Expressed Proteins In Striatum Of 6 Mon HD Q175 Mice Vs Q20 PXD006302

Organism: Mus musculus
Source: Enrichr library HDSigDB Mouse 2021
Set type: gene signatures collected for Huntington's disease research
Resource: https://www.hdinhd.org/

Genes (629):
Abca2, Ablim2, Acadm, Acadvl, Ace, Acot1, Acox3, Actl6b, Actn1, Actn2, Actr3b, Acvr1, Acvr1c, Acy1, Acy3, Acyp1, Adam10, Adcy5, Adcyap1r1, Adgrb2, Adgrb3, Adgrl3, Adora2a, Agap2, Agap3,
Agfg2, Agpat1, Ahi1, Aimp1, Ajm1, Akap9, Akt2, Alcam, Amacr, Ambp, Ankrd28, Ankrd34b, Ankrd40, Ankrd63, Anks1b, Anln, Ano3, Anxa5, Apoe, Arc, Arg2, Arpp19, Arsb, As3mt, Asl,
Ass1, Atad1, Atat1, Atp11c, Atp2a2, Atp2b1, Atp8a1, Atpaf1, Bag5, Baiap2, Bbs2, Bcas1, Bcl11b, Bcr, Bcs1l, Bsg, Bsn, Btf3, C2cd2, C2cd2l, Cacna1e, Cacna2d3, Cacnb1, Cacnb2, Cacng3,
Calcoco1, Calm1, Camk1g, Camk2b, Camk4, Camkk1, Camkk2, Camkv, Cap1, Cap2, Capzb, Cbr3, Ccm2, Cdc42bpa, Cdc42ep1, Cdc50a, Cdh4, Cdh9, Cdk19, Cdk5r2, Cdkl5, Cdkn1b, Cers2, Cfdp1, Chd3,
Chdh, Chmp2b, Chrm4, Cirbp, Ckap4, Ckb, Cldn12, Clic4, Clpx, Clu, Clybl, Cmtr1, Cnnm3, Cnr1, Cnst, Cntn3, Coch, Cog5, Commd3, Commd8, Cops7b, Coq10a, Cpd, Cpne5, Cpox,
Cracdl, Crip2, Crocc, Cryab, Csmd1, Ctsa, Ctsf, Cyfip2, Cyld, Cyth2, Czib, Dab2ip, Dach1, Dcaf8, Dcp1b, Ddx21, Ddx3x, Ddx41, Depdc5, Deptor, Dgkb, Dgkg, Dgkh, Dgki, Dgkz,
Dglucy, Dguok, Dhx36, Dhx8, Diaph2, Dis3, Dlg2, Dlg4, Dlgap2, Dlgap3, Dmac2l, Dmtn, Dnaja2, Dnajb1, Dnpep, Dock3, Dock4, Dock5, Drd1, Dus3l, Dync2h1, Ednrb, Eif3b, Eif3m, Elapor2,
Elavl2, Elmod1, Elp2, Emc6, Eml2, Enpp6, Epha4, Ephx1, Eps15, Erap1, Erc2, Erlin1, Ermn, Etf1, Etnppl, Exosc6, F3, Fabp7, Fah, Fahd2a, Fam163b, Fam169a, Farsa, Fbxl15, Fbxl16,
Fbxo10, Fbxo22, Fbxo44, Fgf1, Fhl1, Flrt3, Fn3k, Foxp1, Frrs1l, Fsd1l, Fubp1, Gabrg1, Ganab, Garem1, Gcdh, Gcn1, Gdi1, Gga3, Gigyf2, Git1, Git2, Glb1, Gldc, Glg1, Gls,
Gmpr, Gmps, Gna12, Gnai2, Gnal, Gnao1, Gnb5, Gng11, Golgb1, Gpcpd1, Gphn, Gprasp1, Gprin1, Gprin3, Gria3, Grid1, Grik2, Grik5, Grin1, Grk2, Grm1, Grm2, Grm4, Grm5, Gsk3b,
Gspt2, Gsto1, Guf1, Hacl2, Hadha, Hadhb, Hap1, Hddc3, Hebp1, Hebp2, Hecw2, Hmgcl, Hmox1, Homer1, Hpca, Hsd17b11, Hsp90b1, Htra1, Htt, Hyou1, Idi1-ps1, Ift122, Ift22, Ift70a2, Il33,
Ildr2, Impdh1, Inf2, Inpp5j, Iqsec2, Itch, Itpa, Itpka, Itpr1, Jam3, Jcad, Josd1, Jph4, Kcnb1, Kcnd3, Kcnh1, Kcnip2, Kcnj2, Kcnj4, Kcnk2, Kcnma1, Kcnn2, Kcnt1, Kctd16, Klhl11,
Klhl2, Kndc1, Kyat3, Lactb, Lancl1, Lancl3, Lcp1, Lingo1, Lingo3, Lmo7, Lnpep, Lpcat4, Lrp1, Lrrc10b, Lrrc4c, Lrrc7, Lrrtm1, Lrrtm3, Lrtm2, Lyrm1, Lzts3, M6pr, Macf1, Macrod1, Map2,
Map3k7, Map4, Map7d2, Mapda, Mast3, Matn4, Mcam, Mcc, Mccc1, Me2, Metap1, Metap2, Mink1, Mlf2, Mpdz, Mrfap1, Mri1, Mrpl13, Mrpl3, Mrpl53, Msh6, Msrb2, Mta3, Mtch2, Mtmr6,
Mto1, Myo1c, Myo1d, Nacad, Nagk, Nat14, Naxd, Nckap1, Nde1, Ndufa5, Ndufs6, Necab2, Nek7, Nek9, Nelfb, Neto1, Neto2, Nfat5, Ngef, Nhsl2, Nit2, Nlgn1, Nlrx1, Npl, Npm1,
Nptn, Nptxr, Nrip3, Nrn1, Ntm, Ntrk3, Nucb2, Nudt12, Nwd2, Ogfod1, Olfm2, Osbpl8, P4ha1, Pafah1b3, Pald1, Pars2, Pcbd2, Pcdh19, Pcdhgc5, Pck2, Pcp4, Pcsk1n, Pde10a, Pde1b, Pde2a,
Pde4a, Pde4dip, Pde7b, Pdia6, Pdp1, Pds5a, Pdxk, Peli2, Penk, Pepd, Pfas, Pgam2, Phactr1, Phf10, Phf14, Phka2, Phyhip, Pitpnm2, Pitpnm3, Pkm, Plcb1, Plcb4, Pld3, Plekha5, Plekha7,
Plpp3, Plppr2, Plrg1, Plxnb3, Plxnd1, Pmm2, Pom121, Ppfia3, Ppp1r16b, Ppp1r1a, Ppp1r1b, Ppp1r9a, Ppp2ca, Ppp2r2a, Ppp3ca, Ppp4r4, Prdx5, Prelid3a, Prepl, Prkar1a, Prkcb, Prkce, Prkch, Prkra, Prpf40a,
Prrt3, Psat1, Psd, Psme1, Psme2, Ptcd1, Ptgr1, Ptk2b, Ptpdc1, Ptpn5, Ptprn2, Ptprs, Pycr2, Pygm, Pyroxd1, Qrich1, Rab21, Rab28, Rab31, Rab3ip, Rab4a, Rab4b, Rabepk, Ralyl, Ranbp6,
Rap1gap, Rap1gap2, Rapgef3, Rasa3, Rasd2, Rasgrp2, Rassf8, Rbck1, Rbm3, Rcn1, Rdh11, Rdx, Rem2, Reps2, Rgs10, Rgs14, Rgs20, Rgs7bp, Rgs9, Rictor, Rims3, Rin1, Rmdn1, Rmdn3, Rnf7,
Rogdi, Rph3a, Rpl10a, Rpl17, Rpl27, Rpl31, Rpl6, Rpl7, Rpl7a, Rps17, Rps2, Rps24, Rps3, Rps4x, Rps6ka4, Rrbp1, Rsph4a, Rtn3, Rtn4, Ryr3, S100a16, S100a4, Sacs, Scn4b, Scrn2,
Sec14l1, Sec14l2, Sec14l3, Sec23b, Selenom, Sema7a, Septin4, Sfxn3, Sgta, Sh2d5, Sh3bgrl3, Sh3bp1, Sh3glb2, Sh3rf2, Shank3, Shisa7, Shisa9, Shmt2, Sirt2, Slc1a5, Slc30a3, Slc8a2, Slc8a3, Slmap, Smchd1,
Smg9, Smpd3, Snd1, Sntb1, Sntb2, Snx1, Snx32, Sorbs1, Sorcs1, Spata2l, Spon1, Spryd7, Sptb, Sptbn1, Sptbn2, Srsf6, Stard5, Stat1, Strip2, Strn, Stub1, Stx12, Stxbp6, Sucla2, Syngap1,
Synpo, Syt2, Tbc1d4, Tbc1d8, Tdrp, Tesc, Thbs4, Them6, Tiam2, Timp2, Tjp2, Tlnrd1, Tm7sf2, Tm9sf4, Tmem121b, Tmem278, Tmod1, Tomm34, Tpt1, Trhde, Trim32, Trim46, Trip12, Tsn, Tsnax,
Tspan15, Ttc3, Ttc9, Tubb4b, Tut1, Txnl4b, Ube2d1, Ubr2, Ubr4, Ubtf, Ubxn2b, Ubxn6, Uck1, Ufl1, Usp15, Vim, Vipas39, Vldlr, Vps26c, Vps37a, Wars2, Wasf1, Wdr35, Wipf3, Xrcc5,
Zbtb7a, Zfp957, Zfyve28, Zmiz2
